Organism: Homo sapiens
Source: Harmonizome dataset LINCS L1000 CMAP Chemical Perturbation Consensus Signatures
Set type: small molecule perturbation
Association: gene-small molecule associations by differential expression of gene following small molecule perturbation
Measurement: gene expression by L1000 assay

Increased expression (41):
- GMDS (GDP-mannose 4,6-dehydratase)
- SIX6 (SIX homeobox 6)
- CGREF1 (cell growth regulator with EF-hand domain 1)
- SPRED2 (sprouty related EVH1 domain containing 2)
- KCNF1 (potassium voltage-gated channel modifier subfamily F member 1)
- PRL (prolactin)
- SSTR5 (somatostatin receptor 5)
- KDELR3 (KDEL endoplasmic reticulum protein retention receptor 3)
- PIGO (phosphatidylinositol glycan anchor biosynthesis class O)
- SLC29A3 (solute carrier family 29 member 3)
- GPHN (gephyrin)
- RUFY1 (RUN and FYVE domain containing 1)
- SEMA3A (semaphorin 3A)
- THBS4 (thrombospondin 4)
- NPAS2 (neuronal PAS domain protein 2)
- RASA3 (RAS p21 protein activator 3)
- EPS8 (EGFR pathway substrate 8, signaling adaptor)
- DDX43 (DEAD-box helicase 43)
- FSHB (follicle stimulating hormone subunit beta)
- OR7E14P (olfactory receptor family 7 subfamily E member 14 pseudogene)
- ARHGAP6 (Rho GTPase activating protein 6)
- ALDH4A1 (aldehyde dehydrogenase 4 family member A1)
- PACRG (parkin coregulated)
- CYP19A1 (cytochrome P450 family 19 subfamily A member 1)
- PAX3 (paired box 3)
- CAST (calpastatin)
- ACTG2 (actin gamma 2, smooth muscle)
- PHF11 (PHD finger protein 11)
- TXLNA (taxilin alpha)
- ATP6V0A4 (ATPase H+ transporting V0 subunit a4)
- ZEB1 (zinc finger E-box binding homeobox 1)
- TFAP2C (transcription factor AP-2 gamma)
- ZFYVE21 (zinc finger FYVE-type containing 21)
- NELFCD (negative elongation factor complex member C/D)
- FBXL12 (F-box and leucine rich repeat protein 12)
- ISG20 (interferon stimulated exonuclease gene 20)
- COL9A3 (collagen type IX alpha 3 chain)
- ANGPT1 (angiopoietin 1)
- POU3F2 (POU class 3 homeobox 2)
- LHFPL6 (LHFPL tetraspan subfamily member 6)
- XPO4 (exportin 4)

Decreased expression (57):
PAK1, CPB1, RPA4, BMP4, NFATC3, PTPRT, MS4A5, BCL2L14, SIRT3, TRHR, KCNV1, NEK11, NUDT9, ANKRD6, S100A6, TMEM144, LRP2, CPA3, ACE2, MTNR1A, MAP7, NECTIN3, CLC, DOC2A, STAT4,
NPDC1, TFEC, CST7, LSP1, SRC, PLA2G7, NTS, IFITM1, KRT84, PCGF3, ERG, POLR1HASP, ATP8A1, PCDH7, GUCA1A, BANK1, CETN1, BTBD8, PDE4C, GPR22, RAPGEF4, BMP2K, SEC14L5, TPSAB1, ANXA3,
ZNF250, FST, JCHAIN, KCNMB4, KLRG1, RBM12B, FSCN3

Set: BRD-K95409124
